Organism: Homo sapiens
Source: Enrichr library LINCS L1000 Chem Pert Consensus Sigs
Set type: genes differentially expressed after treatment with a drug or compound
Resource: https://maayanlab.cloud/sigcom-lincs/#/Download

Up-regulated or higher (245):
ACTN4, ADH1B, ADH5, AGPAT5, AIM2, AKAP12, ALDH1A3, AMPD1, ANXA5, ARHGDIB, ASRGL1, ASXL2, ATMIN, ATP9A, AXL, BIK, BIRC5, BRD3, BTBD1, BTN3A2, C3, C4BPA, C7, CACNA2D2, CADM1,
CAMK2N1, CAPRIN1, CAV1, CCDC86, CCNF, CD58, CD9, CDC20, CELSR2, CETN3, CFI, CHST1, CITED2, CLEC10A, CLU, CNN1, CNOT4, COPS7A, CRMP1, CRYBG3, CST7, CTSC, CXCL12, CXCL14, CXCL9,
DCPH1, DCXR, DEFB1, DENND1B, DEPTOR, DGLUCY, DIPK1A, DLC1, DNASE1L3, DNMT1, DPYD, DPYSL3, DUT, ELP1, ESR1, ETFA, EXOSC4, FABP1, FBP1, FGL2, FHOD3, FOS, FOSB, FUBP3, FZD6,
FZD7, GAS1, GJA1, GLDC, GNG7, GPD1L, GPNMB, GPRC5A, GYG1, GYS1, HLTF, HMGN3, HNRNPF, HOMER1, HOMER2, HOXC6, HP, HS3ST3A1, HSBP1, HSPA2, HSPB8, IDH2, IGF2BP3, IGFBP2, IGFBP5,
IGLL1, IGSF3, IL32, IPO7, IRF4, ISOC1, IVD, JPT1, KANK1, KCNQ2, KCTD12, KHSRP, KIF14, KLHL21, KRT13, KRT15, LAMA4, LAMB1, LAMC1, LCN2, LGALS3BP, LHFPL6, LIG1, MAN1C1, MATN2,
ME2, MECOM, MEIS2, MFHAS1, MICU2, MLXIP, MMD, MRC2, MRPL17, MRPS2, MSH6, MTHFD1, MVB12B, MXRA5, MYH11, MYL9, NACC2, NANOG, NAV2, NHERF1, NOLC1, NPAS2, NPEPPS, NR2F2, NR4A1,
NVL, OGFOD1, OLFM1, OXTR, P4HTM, PABPC4, PADI2, PAEP, PBX1, PCLAF, PCNA, PDGFA, PDZD2, PFDN4, PFKFB3, PFKM, PLAAT4, PLAT, PLBD1, PLEKHA5, PODXL, PPP1R1A, PPP1R3C, PPP6C, PRG2,
PRKAR2B, PRL, PRRX1, PSMB7, PSMB9, PSMD11, PTCH1, PTHLH, PTPA, PTPRCAP, PTPRZ1, PXMP2, RAB21, RARRES2, RBP1, RBPMS, REEP1, REEP5, RHCG, RPS6KA1, RRS1, RUNX3, SASH1, SCARA3, SCPEP1,
SDC1, SEPHS1, SERPINA5, SET, SF3B3, SFRP1, SLC24A3, SLC27A2, SLC27A3, SMC1A, SNTB2, SOX13, SPRR3, SPTBN1, SRSF1, STEAP3, TAP1, TBC1D8, TCL1A, TFAP2C, TFDP1, TFPI2, TMEM132A, TMOD1, TNFRSF21,
TRIB2, TRIM22, TSPAN4, TST, TUBB6, TXNDC9, TYMS, UBE3B, WEE1, WNT5A, WT1, XPO7, ZBTB16, ZC3H4, ZC3HAV1, ZCCHC24, ZDHHC14, ZMYND8, ZW10, ZWINT

Down-regulated or lower (244):
ABLIM1 ACTN1 ADARB1 ADCY2 ADGRF5 ADGRG6 AHR ALCAM ALDH1A1 ANKRD28 ANXA11 APOLD1 AQP9 ARHGEF2 ARL6IP1 ASNS ASPN ATF3 ATF4 ATP5F1E AZGP1 BCL2L13 BCL6 BEX4 BGN
BTG1 C5AR1 CCK CCL7 CCN3 CCNB1 CCNB1IP1 CCR1 CD36 CD44 CD52 CD84 CD99 CDH13 CEACAM6 CEBPB CEBPG CHAC1 CHI3L2 CLIC1 CLIC4 CNPY3 COL10A1 COL11A1 COL5A2
CPA3 CRIP1 CTSL CXCL5 CYP1B1 CYP51A1 DCUN1D4 DDAH2 DDIT3 DDIT4 DHCR7 DKK1 DLK1 DNAJB6 DNAJC10 DNTTIP2 DSP DUSP3 EDNRB EFNA1 EGFL6 EIF2S2 EIF5 ELOVL4 ENC1
ESM1 FABP7 FADS2 FBXL2 FDPS FGF13 FLNB FMOD FN1 FOSL2 FTH1 GABRP GDF15 GGA1 GGH GK GLA GLO1 GLRX GLUL GNAS GNE GPR87 GSTT1 GTPBP2
GUK1 HERPUD1 HGSNAT HMG20B HMGCS1 HMOX1 HOMER3 HOPX HOXB2 HOXB6 HPCAL1 HSD11B1 HSPA1A HSPA6 IDS IFI44L IFI6 IFRD1 IMPA2 INHBA IRAK1 IRAK3 IRS2 ITGA5 ITGB1
KCNJ15 KDR KIF3A KLHL24 KRT7 LCK LDOC1 LGALS1 LGR5 LIMCH1 LRP10 LRRC31 MAMLD1 MAP7 MCOLN1 METTL9 MICAL2 MICALL1 MKNK1 MORC4 MRPL40 MSMO1 MT1F MT1G MT1H
MT1M MTCH1 MXI1 MYO1B NAMPT NEFM NETO2 NEU1 NNMT NUP85 OLFML2B PCP4 PDE4DIP PDGFD PGGHG PI4KA PLA2G4A PLD3 PLSCR3 POLD4 POLR2I POSTN PPOX PRAME PROM1
QPCT RAB13 RAB32 RABAC1 RAPGEF4 RAPGEF5 REG1A REG1B RGCC RNF130 S100A8 S100P SAT1 SCD SCGB1D2 SCRG1 SDF2L1 SEL1L3 SERPINB2 SERPINB5 SERTAD2 SHC1 SLC16A6 SLC25A1 SLC2A3
SLC3A2 SLC7A11 SLCO4A1 SOX11 SOX9 SPATS2L SPINT2 SPP1 SQLE STAT6 STC2 STEAP1 STMN2 SV2B TAC1 TAGLN2 TBC1D31 TBL1X TBX3 TCEAL9 TCTA TGFBI THAP12 THBS3 TLR2
TLR4 TMEM147 TMSB15A TNNT1 TPD52 TPSAB1 TREM1 TRIB3 TSC22D3 TSPO TSPYL5 UCHL1 UFD1 UGDH USP25 VEGFA WDR7 ZNF117 ZNF91

Gene set: Methysergide
